# CRCGN014_HEPG2_3H:J04

Organism: Homo sapiens
Source: Harmonizome dataset Carcinogenome Chemical Perturbation Carcinogenicity Signatures
Set type: small molecule perturbation
Association: gene-small molecule perturbation associations by differential expression of gene following small molecule perturbation
Measurement: gene expression by L1000 assay

3,3'-dimethoxybenzidine.2hcl 40.2 um perturbation at 3 h in HEPG2 (Carcinogenome)

Increased expression (18):
- CHMP6 (charged multivesicular body protein 6)
- NUDT9 (nudix hydrolase 9)
- GNAI2 (G protein subunit alpha i2)
- P4HTM (prolyl 4-hydroxylase, transmembrane)
- INPP4B (inositol polyphosphate-4-phosphatase type II B)
- SNAP25 (synaptosome associated protein 25)
- NOSIP (nitric oxide synthase interacting protein)
- ABCC5 (ATP binding cassette subfamily C member 5)
- DIPK1A (divergent protein kinase domain 1A)
- PLSCR3 (phospholipid scramblase 3)
- USP6NL (USP6 N-terminal like)
- MAP7 (microtubule associated protein 7)
- HYOU1 (hypoxia up-regulated 1)
- EZH2 (enhancer of zeste 2 polycomb repressive complex 2 subunit)
- TIAM1 (TIAM Rac1 associated GEF 1)
- SLC35B1 (solute carrier family 35 member B1)
- GPATCH8 (G-patch domain containing 8)
- GPER1 (G protein-coupled estrogen receptor 1)

Decreased expression (19):
- OXA1L (OXA1L mitochondrial inner membrane insertase)
- PPP2R3C (protein phosphatase 2 regulatory subunit B''gamma)
- CDC20 (cell division cycle 20)
- LDHD (lactate dehydrogenase D)
- CCNB2 (cyclin B2)
- HAT1 (histone acetyltransferase 1)
- UGDH (UDP-glucose 6-dehydrogenase)
- ST6GALNAC2 (ST6 N-acetylgalactosaminide alpha-2,6-sialyltransferase 2)
- TARBP1 (tRNA guanosine 2 -O-methyltransferase TARBP1)
- CDKN1B (cyclin dependent kinase inhibitor 1B)
- IARS2 (isoleucyl-tRNA synthetase 2, mitochondrial)
- SPAG4 (sperm associated antigen 4)
- NRIP1 (nuclear receptor interacting protein 1)
- RRP12 (ribosomal RNA processing 12 homolog)
- SNX11 (sorting nexin 11)
- POLR2I (RNA polymerase II subunit I)
- BCL2L2 (BCL2 like 2)
- GNAS (GNAS complex locus)
- EIF5 (eukaryotic translation initiation factor 5)
